CPC010 PC3 6H-BRD-K99633092-10.0
Homo sapiens, Enrichr library LINCS L1000 Chem Pert

Set type: genes differentially expressed after treatment with a drug or compound
Resource: https://clue.io/

Up-regulated or higher (175):
AASS, ABCA5, ABCD3, ABHD2, ADAM11, ADD3, ADH5, ADRA2A, ADRA2B, AGO2, AK2, AKAP8L, AKAP9, ALDH3A1, AMDHD2, ANKFY1, ANKRA2, ANKRD17, AP2S1, APOE, APPBP2, ARHGAP33, ARHGAP35, ARID5B, ARL6IP1,
ARMC1, ARSD, ASCL3, ATP11A, ATP1A1, ATP2B1, ATP5F1D, ATP5MJ, AURKA, BFSP1, BIN2, BSPRY, C11orf71, C1QA, C1QB, C2orf42, CACNA1B, CACNA1I, CACNG4, CACNG5, CALHM2, CALM3, CALU, CAPN10, CASP6,
CAST, CAV2, CBLL1, CCDC25, CCDC59, CCKBR, CCL18, CCL25, CCND1, CCR9, CD44, CEACAM21, CELF3, CHD8, CHMP4A, CHMP6, CLDN7, CLEC16A, COPS3, COPZ2, CORO1A, CREB3L1, CRIM1, CYTH1, DCAF11,
DERA, DGCR11, DICER1, DLGAP4, DNAAF2, DNAH6, DPM2, DTL, DUSP5, EDA, EGFR, EIF1AX, ELAVL4, ELF5, EMC7, EML3, EN1, ENTREP3, EPB41L3, EPHX2, ESR1, FAM149B1, FAM168B, FBXL12, FN1,
FOXC2, GABRB3, GLP2R, GPR107, GPR22, GRIK1, GTF2E2, GTF3C5, H4C4, HADHA, HDAC6, HEMK1, HLF, HLTF, HNF4G, HOMER2, HSP90B1, HSPH1, HYMAI, IER3, IFNA2, IGHM, IPO9, ITGB4, JPT2,
KIF18B, KIF5C, LAP3, LOXL3, MAP3K7, MELK, NOP14-AS1, NOTCH1, NPAS2, NPHP1, NPHP4, ODR4, P4HA2, P4HTM, PAGR1, PGR, PHGDH, PHKB, PIGH, PPCDC, PPP1CA, PRCP, PRDX1, PTK2B, PTPRF,
PTPRJ, REEP5, REG1CP, RGS5, SIRT3, SKIC2, SMC1A, SMNDC1, SMYD3, SPAG7, TCP10L3, TMEM97, TP53BP1, TRAPPC3, TRIM13, TSKU, UBE2C, UBQLN2, UTP25, WASHC3, ZC3H7B, ZNF586, ZNHIT1, ZPBP, ZRSR2

Down-regulated or lower (42):
ATP8B2, CREBZF, ID4, CASP7, ASS1, ALOX5, BIRC2, DDX46, WDTC1, AKIRIN2-AS1, STX4, GPAA1, ASF1A, BRD4, ADAP1, DAAM2, PGCKA1, CCDC33, PDLIM1, CLUL1, COLGALT2, NOL8, COPS7B, FAM222B, DGCR8,
DAB1, CCL5, COX7A2L, PLPP3, RLBP1, C13ORF41, COPS8, GDF3, COPB2, EHBP1, RAB21, SINHCAF, CASP10, CTNNA1, GTF3A, CCDC40, KPLCE
